Organism: Homo sapiens
Source: Enrichr library LINCS L1000 Chem Pert
Set type: genes differentially expressed after treatment with a drug or compound
Resource: https://clue.io/

Up-regulated or higher (135):
CD2 TCF4 FLRT2 EPHB2 JUNB SERINC5 TRD CLEC7A COL3A1 ID3 HRG ITFG1 PRKAR2B GPM6A PLPPR4 IDS MEIS1 GC CFD CD4 COLEC12 SH2D1A ADD3 PTCH1 ATF3
MLLT11 FOSB ITPR1 SCG5 STC1 LRBA FRY ENO2 ALDH2 ITM2A ALDH5A1 CYP2E1 IFITM1 EXPH5 AMFR E2F2 DENND2D IGFBP3 SCD5 FOXF1 PDGFRA P4HTM MMP9 KCNJ2 PTGDS
IER3 PROS1 GRN CYP26A1 PTPRD DYNC1I1 ISG15 EGR1 TYROBP CCL20 NUPR1 ADH1B SERPINF1 CILP NR4A1 CLU EGR3 CCL5 FABP6 BAMBI CD84 EIF5A GADD45B TRBC1 ADAMDEC1
CCL8 MMP12 GPRASP1 IL2RG FYB1 DUSP2 FGR TUSC3 LTBP1 HLA-DQA1 KCNMA1 SEL1L3 IGFBP5 ADA2 VNN1 AQP1 PDE1A LCK MDFIC NR4A2 TFPI MEF2C TSPAN5 VTCN1 CD200
CTSB ITIH3 SERPINA5 SH3GL3 COL11A1 SELENOP WIF1 SCG2 DMXL2 CTSZ BCL11A TPD52 ZNF91 SFRP4 NGRN MAN1A1 NTS CADM1 TSPAN7 SFRP1 GLT8D2 IL17RB FOS RBP1 CPE
PDGFRL LRRC17 EPHX1 GPNMB BLNK PPT1 NOTCH3 OVGP1 MXRA5 IGFBP2

Down-regulated or lower (97):
- ADM (adrenomedullin)
- AHNAK2 (AHNAK nucleoprotein 2)
- ARHGAP29 (Rho GTPase activating protein 29)
- AURKA (aurora kinase A)
- AUTS2 (activator of transcription and developmental regulator AUTS2)
- BAG3 (BAG cochaperone 3)
- CA2 (carbonic anhydrase 2)
- CCNA2 (cyclin A2)
- CCNB2 (cyclin B2)
- CDC20 (cell division cycle 20)
- CDC42EP3 (CDC42 effector protein 3)
- CRK (CRK proto-oncogene, adaptor protein)
- CSE1L (chromosome segregation 1 like)
- DDIT4 (DNA damage inducible transcript 4)
- DDX39A (DExD-box helicase 39A)
- DKK1 (dickkopf Wnt signaling pathway inhibitor 1)
- DNAJB1 (DnaJ heat shock protein family (Hsp40) member B1)
- DUSP5 (dual specificity phosphatase 5)
- DUSP6 (dual specificity phosphatase 6)
- EDNRB (endothelin receptor type B)
- EIF6 (eukaryotic translation initiation factor 6)
- FABP7 (fatty acid binding protein 7)
- FBL (fibrillarin rRNA 2'-O-methyltransferase)
- FHL2 (four and a half LIM domains 2)
- FOSL1 (FOS like 1, AP-1 transcription factor subunit)
- GRWD1 (glutamate rich WD repeat containing 1)
- H2AX (H2A.X variant histone)
- HOXA5 (homeobox A5)
- HPGD (15-hydroxyprostaglandin dehydrogenase)
- HSPA5 (heat shock protein family A (Hsp70) member 5)
- HSPA8 (heat shock protein family A (Hsp70) member 8)
- IFI16 (interferon gamma inducible protein 16)
- IGFBP4 (insulin like growth factor binding protein 4)
- INHBB (inhibin subunit beta B)
- IRS2 (insulin receptor substrate 2)
- KAZN (kazrin, periplakin interacting protein)
- KIF20A (kinesin family member 20A)
- KLK5 (kallikrein related peptidase 5)
- KPNA2 (karyopherin subunit alpha 2)
- KRT14 (keratin 14)
- KRT15 (keratin 15)
- KRT6B (keratin 6B)
- KRT7 (keratin 7)
- LDLR (low density lipoprotein receptor)
- LMNA (lamin A/C)
- LTF (lactotransferrin)
- MAFF (MAF bZIP transcription factor F)
- MARCKS (myristoylated alanine rich protein kinase C substrate)
- MKNK2 (MAPK interacting serine/threonine kinase 2)
- MRPL15 (mitochondrial ribosomal protein L15)
- MRPS30 (mitochondrial ribosomal protein S30)
- MYBPC1 (myosin binding protein C1)
- MYC (MYC proto-oncogene, bHLH transcription factor)
- NKX3-1 (NK3 homeobox 1)
- NOP56 (NOP56 ribonucleoprotein)
- NPY1R (neuropeptide Y receptor Y1)
- NUP62 (nucleoporin 62)
- NXN (nucleoredoxin)
- PACSIN2 (protein kinase C and casein kinase substrate in neurons 2)
- PCNA (proliferating cell nuclear antigen)
- PDGFA (platelet derived growth factor subunit A)
- PDPN (podoplanin)
- PHLDA1 (pleckstrin homology like domain family A member 1)
- PLK1 (polo like kinase 1)
- PNP (purine nucleoside phosphorylase)
- PTX3 (pentraxin 3)
- PUF60 (poly(U) binding splicing factor 60)
- PXDN (peroxidasin)
- RET (ret proto-oncogene)
- RPS11 (ribosomal protein S11)
- SDC4 (syndecan 4)
- SERPINB5 (serpin family B member 5)
- SFN (stratifin)
- SLC16A3 (solute carrier family 16 member 3)
- SOX9 (SRY-box transcription factor 9)
- SPRY2 (sprouty RTK signaling antagonist 2)
- STIP1 (stress induced phosphoprotein 1)
- STOML2 (stomatin like 2)
- TCN1 (transcobalamin 1)
- TGFBR2 (transforming growth factor beta receptor 2)
- TIMM9 (translocase of inner mitochondrial membrane 9)
- TIPARP (TCDD inducible poly(ADP-ribose) polymerase)
- TLE1 (TLE family member 1, transcriptional corepressor)
- TM4SF1 (transmembrane 4 L six family member 1)
- TNIP1 (TNFAIP3 interacting protein 1)
- TOP2A (DNA topoisomerase II alpha)
- TPX2 (TPX2 microtubule nucleation factor)
- TRAM2 (translocation associated membrane protein 2)
- TRIM29 (tripartite motif containing 29)
- TXLNA (taxilin alpha)
- UAP1 (UDP-N-acetylglucosamine pyrophosphorylase 1)
- UBE2C (ubiquitin conjugating enzyme E2 C)
- UBE2S (ubiquitin conjugating enzyme E2 S)
- UPP1 (uridine phosphorylase 1)
- USP22 (ubiquitin specific peptidase 22)
- VCAN (versican)
- ZDHHC6 (zDHHC palmitoyltransferase 6)

Gene set: LJP006 HME1 24H-CGP-60474-0.37
